Organism: Homo sapiens
Source: CM4AI KOLF21J CRISPRi Gene Perturbation Atlas, Harmonizome

Up-regulated genes (258):
A3GALT2, ABCA4, ABCA6, ABHD15, ABHD16A, ABO, ACSBG2, ADGRL3, ADIRF, AFF2, AGA, AKR1C4, ALDH1A1, ALOX5, ANGPTL3, ARB2A, ARL13A, ARL6IP1, ART1, ASCL5, ASGR2, ASH1L, ASZ1, BACE1, BANF2,
BIN3, C1QL3, C20orf202, CA5A, CABP7, CBLIF, CCDC192, CCDC195, CCDC42, CCNB3, CCNO, CD69, CDC20B, CDK5RAP2, CELF3, CEP295NL, CETN3, CFAP206, CFAP52, CHRND, CIMIP7, CITED2, CLDN2, CLEC1B, CLEC20A,
CLIC2, CMPK2, CNTF, COL20A1, CRTAM, CRYBB2, CXCL2, CYP26B1, CYP2C18, CYP2D6, CYP2F1, DDC, DDIT4L, DDN, DEFB134, DMRT1, DNASE1L2, DQX1, DUSP29, DYNC1H1, DYNC1I1, EDN3, ELFN1, ELOB, EPSTI1,
ERVFRD-1, F2, FAHD2A, FAM220A, FATE1, FCN3, FER1L5, FGF10, GABBR1, GABRB2, GABRR1, GALNT9, GATA3, GFY, GJB1, GNA15, GNGT1, GOLGA6C, GOLGA8H, GPATCH4, GPR61, GPRASP3, GRM6, GRM7, GRXCR1,
GSTT2, GYPA, H3-7, HAVCR2, HLF, HMGXB4, IGFBP7, IGLL1, IKZF3, IL10RA, IL19, INSYN1, ISM2, IST1, ITGBL1, KCNN4, KIRREL3, LAMB4, LBHD2, LCT, LGI1, LHFPL1, LIMS4, LRCOL1, LRP4,
MAGEA12, MAML2, MATCAP2, MB, MED6, MFN1, MPL, MROH5, MS4A6E, MSX2, MTTP, MUCL1, NAA25, NACA2, NAPB, NCBP2L, NCKAP5, NKX3-1, NLRP3, NRGN, NT5C1A, NUTM2F, ODF4, OLIG1, OR2A25,
OR3A1, OSGIN1, OVOL3, OXCT2, PARP3, PCDHAC2, PCDHGA6, PDZRN3, PER2, PHACTR2, PIK3R6, PIM2, PITX2, PLA2G4D, PLCB1, PLCZ1, PLD5, PNMA5, PODN, POF1B, POGLUT2, POLR3C, POPDC2, POTEJ, PRDM2,
PRELP, PRMT2IP, PROK1, PTCRA, PTH1R, PTK6, QRFP, RAD21L1, RAG2, RDH8, RFPL3, RGL4, RNF146, RNF212, RNF24, RNF39, RTP4, S100P, SAMD15, SDHB, SEC14L1, SEL1L2, SERPINB5, SH2B3, SHISA7,
SLC22A11, SLC22A16, SLC22A24, SLC22A8, SLC29A4, SLC30A4, SLC4A2, SLC5A9, SLC6A2, SLCO1A2, SMIM31, SMIM41, SMPD1, SNRNP70, SNTN, SNX18, SPATA25, SPCS2, SPECC1L, SPI1, SPINK5, SPMIP10, SPTBN5, SPTSSA, ST18,
TAB2, TAL1, TBX15, TBX3, TCAP, TDRD12, TEX46, TGM1, TMEM186, TNFSF15, TPPP3, TRIM75, TRPM8, TTC7B, TUBA4B, TWF1, TYRP1, UBA7, UBE2A, USP3, WDFY4, WFDC10A, XPNPEP2, ZACN, ZDHHC7,
ZFP92, ZIM3, ZNF132, ZNF20, ZNF556, ZNF593OS, ZNF598, ZNF705B

Silenced gene: TASOR
